BRD-K64634304_Retinoic acid_HA1E_6.0_h_40.0_um
Homo sapiens, Harmonizome dataset LINCS L1000 CMAP Signatures of Differentially Expressed Genes for Small Molecules

Set type: small molecule perturbation
Association: gene-small molecule associations by differential expression of gene following small molecule perturbation
Measurement: gene expression by L1000 assay

Increased expression (38):
- 1060P11.3
- ADM (adrenomedullin)
- AKR1C1 (aldo-keto reductase family 1 member C1)
- AKR1C2 (aldo-keto reductase family 1 member C2)
- ARNT2 (aryl hydrocarbon receptor nuclear translocator 2)
- CD163 (CD163 molecule)
- CEBPB (CCAAT enhancer binding protein beta)
- CHI3L1 (chitinase 3 like 1)
- CTSK (cathepsin K)
- CX3CR1 (C-X3-C motif chemokine receptor 1)
- DCN (decorin)
- GCLC (glutamate-cysteine ligase catalytic subunit)
- GCLM (glutamate-cysteine ligase modifier subunit)
- GRB7 (growth factor receptor bound protein 7)
- GSR (glutathione-disulfide reductase)
- HMOX1 (heme oxygenase 1)
- HOXA5 (homeobox A5)
- HSP90AB1 (heat shock protein 90 alpha family class B member 1)
- HSPA6 (heat shock protein family A (Hsp70) member 6)
- HSPH1 (heat shock protein family H (Hsp110) member 1)
- IL13RA1 (interleukin 13 receptor subunit alpha 1)
- ME1 (malic enzyme 1)
- MMP7 (matrix metallopeptidase 7)
- ORC1 (origin recognition complex subunit 1)
- PDGFRA (platelet derived growth factor receptor alpha)
- PIR (pirin)
- PLIN2 (perilipin 2)
- PPP1R3C (protein phosphatase 1 regulatory subunit 3C)
- PTN (pleiotrophin)
- SLC7A11 (solute carrier family 7 member 11)
- SQSTM1 (sequestosome 1)
- TGFBI (transforming growth factor beta induced)
- TMEM158 (transmembrane protein 158)
- TRIB2 (tribbles pseudokinase 2)
- TXNRD1 (thioredoxin reductase 1)
- UCHL1 (ubiquitin C-terminal hydrolase L1)
- UGDH (UDP-glucose 6-dehydrogenase)
- VEGFA (vascular endothelial growth factor A)

Decreased expression (21):
ALCAM, ANXA3, BEX3, CLIC3, DDB2, DDX3Y, ERAP2, FHL1, FOSB, FUCA1, KLF6, MAGED1, MARCKS, MXRA7, NFKBIA, NPY, RPL37A, TFF1, TGFBR2, TJP2, TSPAN8
